Gene set: vincristine_A-427
Species: Homo sapiens
Database: Harmonizome dataset Tahoe Therapeutics Tahoe 100M Perturbation Atlas
Description: vincristine perturbation in A-427 cell line (Tahoe Therapeutics)
Set type: drug perturbation
Association: gene-drug perturbation associations by differential expression of gene following drug perturbation
Measurement: gene expression by RNA-seq

Increased expression (100):
- VIM (vimentin)
- SEMA3A (semaphorin 3A)
- SERPINB2 (serpin family B member 2)
- HSP90AB1 (heat shock protein 90 alpha family class B member 1)
- PCDH7 (protocadherin 7)
- HSP90AA1 (heat shock protein 90 alpha family class A member 1)
- GAPDH (glyceraldehyde-3-phosphate dehydrogenase)
- UAP1 (UDP-N-acetylglucosamine pyrophosphorylase 1)
- SEMA3C (semaphorin 3C)
- DST (dystonin)
- TFPI (tissue factor pathway inhibitor)
- AREG (amphiregulin)
- ERRFI1 (ERBB receptor feedback inhibitor 1)
- BIRC3 (baculoviral IAP repeat containing 3)
- LDHA (lactate dehydrogenase A)
- DPYD (dihydropyrimidine dehydrogenase)
- RASAL2 (RAS protein activator like 2)
- ANXA1 (annexin A1)
- CLDN1 (claudin 1)
- DCBLD2 (discoidin, CUB and LCCL domain containing 2)
- MMP12 (matrix metallopeptidase 12)
- RPL3 (ribosomal protein L3)
- RTN4 (reticulon 4)
- SMURF2 (SMAD specific E3 ubiquitin protein ligase 2)
- TPM3 (tropomyosin 3)
- YBX3 (Y-box binding protein 3)
- MYL12B (myosin light chain 12B)
- MARCHF4 (membrane associated ring-CH-type finger 4)
- GJA1 (gap junction protein alpha 1)
- CRIM1 (cysteine rich transmembrane BMP regulator 1)
- TXNRD1 (thioredoxin reductase 1)
- DDX5 (DEAD-box helicase 5)
- JMJD1C (jumonji domain containing 1C)
- MKI67 (marker of proliferation Ki-67)
- CCN2 (cellular communication network factor 2)
- PDGFC (platelet derived growth factor C)
- MYL12A (myosin light chain 12A)
- RAB7A (RAB7A, member RAS oncogene family)
- HMGA2 (high mobility group AT-hook 2)
- DTNA (dystrobrevin alpha)
- HSPA8 (heat shock protein family A (Hsp70) member 8)
- TEAD1 (TEA domain transcription factor 1)
- EZR (ezrin)
- STARD4 (StAR related lipid transfer domain containing 4)
- OLR1 (oxidized low density lipoprotein receptor 1)
- HIVEP2 (HIVEP zinc finger 2)
- IPO7 (importin 7)
- PLK2 (polo like kinase 2)
- HSPD1 (heat shock protein family D (Hsp60) member 1)
- ASPH (aspartate beta-hydroxylase)
- CUBN (cubilin)
- PHLDA1 (pleckstrin homology like domain family A member 1)
- ACTG1 (actin gamma 1)
- TPM4 (tropomyosin 4)
- NPM1 (nucleophosmin 1)
- EEF2 (eukaryotic translation elongation factor 2)
- PDE4D (phosphodiesterase 4D)
- POTEF (POTE ankyrin domain family member F)
- CCSER1 (coiled-coil serine rich protein 1)
- RPS4X (ribosomal protein S4 X-linked)
- EIF4G2 (eukaryotic translation initiation factor 4 gamma 2)
- HSP90B1 (heat shock protein 90 beta family member 1)
- CSNK1A1 (casein kinase 1 alpha 1)
- ANKRD12 (ankyrin repeat domain 12)
- HSPA9 (heat shock protein family A (Hsp70) member 9)
- EGFR (epidermal growth factor receptor)
- SRGAP1 (SLIT-ROBO Rho GTPase activating protein 1)
- ACTR2 (actin related protein 2)
- TRIO (trio Rho guanine nucleotide exchange factor)
- DLC1 (DLC1 Rho GTPase activating protein)
- SRRM2 (serine/arginine repetitive matrix 2)
- CANX (calnexin)
- ANKS1B (ankyrin repeat and sterile alpha motif domain containing 1B)
- ENO1 (enolase 1)
- KRR1 (KRR1 small subunit processome component)
- EIF4G1 (eukaryotic translation initiation factor 4 gamma 1)
- TM4SF1 (transmembrane 4 L six family member 1)
- NABP1 (nucleic acid binding protein 1)
- HNRNPA1 (heterogeneous nuclear ribonucleoprotein A1)
- TCP1 (t-complex 1)
- PRDX1 (peroxiredoxin 1)
- CPNE1 (copine 1)
- PRR16 (proline rich 16)
- ANKRD17 (ankyrin repeat domain 17)
- UBC (ubiquitin C)
- CLTC (clathrin heavy chain)
- EXT1 (exostosin glycosyltransferase 1)
- ITGB1 (integrin subunit beta 1)
- GCG (glucagon)
- TGM2 (transglutaminase 2)
- NAV3 (neuron navigator 3)
- SAMD4A (sterile alpha motif domain containing 4A)
- RAB10 (RAB10, member RAS oncogene family)
- VMP1 (vacuole membrane protein 1)
- TENM3 (teneurin transmembrane protein 3)
- OSBPL8 (oxysterol binding protein like 8)
- UHMK1 (U2AF homology motif kinase 1)
- PRKCE (protein kinase C epsilon)
- NEGR1 (neuronal growth regulator 1)
- PITPNC1 (phosphatidylinositol transfer protein cytoplasmic 1)

Decreased expression (100):
- ROBO2 (roundabout guidance receptor 2)
- RPS29 (ribosomal protein S29)
- PTMA (prothymosin alpha)
- MDM2 (MDM2 proto-oncogene)
- TUBA1B (tubulin alpha 1b)
- MARCHF6 (membrane associated ring-CH-type finger 6)
- TUBB4B (tubulin beta 4B class IVb)
- RPL37A (ribosomal protein L37a)
- FTL (ferritin light chain)
- RPL38 (ribosomal protein L38)
- TMSB10 (thymosin beta 10)
- RPL31 (ribosomal protein L31)
- TUBB (tubulin beta class I)
- H1-0 (H1.0 linker histone)
- HSPA5 (heat shock protein family A (Hsp70) member 5)
- RPS19 (ribosomal protein S19)
- RPL35A (ribosomal protein L35a)
- LUC7L3 (LUC7 like 3 pre-mRNA splicing factor)
- BRWD3 (bromodomain and WD repeat domain containing 3)
- RPS23 (ribosomal protein S23)
- NLGN1 (neuroligin 1)
- CDH12 (cadherin 12)
- RPLP1 (ribosomal protein lateral stalk subunit P1)
- PUM2 (pumilio RNA binding family member 2)
- KDM3A (lysine demethylase 3A)
- EHBP1 (EH domain binding protein 1)
- RPS27A (ribosomal protein S27a)
- KMT2E (lysine methyltransferase 2E (inactive))
- NEMF (nuclear export mediator factor)
- ARHGAP12 (Rho GTPase activating protein 12)
- PPP2R2A (protein phosphatase 2 regulatory subunit Balpha)
- ZNF804A (zinc finger protein 804A)
- KMT2C (lysine methyltransferase 2C)
- DDB2 (damage specific DNA binding protein 2)
- MLLT10 (MLLT10 histone lysine methyltransferase DOT1L cofactor)
- RPL11 (ribosomal protein L11)
- ETV6 (ETS variant transcription factor 6)
- USP34 (ubiquitin specific peptidase 34)
- TAX1BP1 (Tax1 binding protein 1)
- ANKHD1 (ankyrin repeat and KH domain containing 1)
- SMYD3 (SET and MYND domain containing 3)
- PEG10 (paternally expressed 10)
- RPS21 (ribosomal protein S21)
- PDK4 (pyruvate dehydrogenase kinase 4)
- RPS13 (ribosomal protein S13)
- RAD51B (RAD51 paralog B)
- SF3B2 (splicing factor 3b subunit 2)
- RPL36 (ribosomal protein L36)
- EIF5B (eukaryotic translation initiation factor 5B)
- KLHL24 (kelch like family member 24)
- HMGA1 (high mobility group AT-hook 1)
- BAZ2A (bromodomain adjacent to zinc finger domain 2A)
- CCDC88A (coiled-coil and HOOK domain protein 88A)
- ZNF292 (zinc finger protein 292)
- NCOR1 (nuclear receptor corepressor 1)
- CDK6 (cyclin dependent kinase 6)
- SYT1 (synaptotagmin 1)
- UQCRB (ubiquinol-cytochrome c reductase binding protein)
- ABI2 (abl interactor 2)
- CNRIP1 (cannabinoid receptor interacting protein 1)
- HNRNPH1 (heterogeneous nuclear ribonucleoprotein H1)
- RPS6 (ribosomal protein S6)
- RPS24 (ribosomal protein S24)
- HMGB1 (high mobility group box 1)
- BIRC6 (baculoviral IAP repeat containing 6)
- CXADR (CXADR cell adhesion molecule)
- RBM39 (RNA binding motif protein 39)
- PDE8A (phosphodiesterase 8A)
- BAIAP2L1 (BAR/IMD domain containing adaptor protein 2 like 1)
- TRPM7 (transient receptor potential cation channel subfamily M member 7)
- TMEM131 (transmembrane protein 131)
- NFIA (nuclear factor I A)
- PHF21A (PHD finger protein 21A)
- AP3B1 (adaptor related protein complex 3 subunit beta 1)
- TRA2A (transformer 2 alpha homolog)
- TUBA1A (tubulin alpha 1a)
- NUCKS1 (nuclear casein kinase and cyclin dependent kinase substrate 1)
- RPL26 (ribosomal protein L26)
- TUSC3 (tumor suppressor candidate 3)
- HLA-B (major histocompatibility complex, class I, B)
- TBC1D5 (TBC1 domain family member 5)
- MECOM (MDS1 and EVI1 complex locus)
- TM7SF3 (transmembrane 7 superfamily member 3)
- B2M (beta-2-microglobulin)
- RFX7 (regulatory factor X7)
- CHD9 (chromodomain helicase DNA binding protein 9)
- SLC2A3 (solute carrier family 2 member 3)
- RPS16 (ribosomal protein S16)
- XPO7 (exportin 7)
- TMEM108 (transmembrane protein 108)
- RPL12 (ribosomal protein L12)
- NBDY (negative regulator of P-body association)
- TNRC6B (trinucleotide repeat containing adaptor 6B)
- TAF1D (TATA-box binding protein associated factor, RNA polymerase I subunit D)
- CALM2 (calmodulin 2)
- RPL9 (ribosomal protein L9)
- FAM133B (family with sequence similarity 133 member B)
- RPL36A (ribosomal protein L36a)
- KHDRBS1 (KH RNA binding domain containing, signal transduction associated 1)
- PCF11 (PCF11 cleavage and polyadenylation factor subunit)
